Organism: Homo sapiens
Source: Enrichr library HDSigDB Human 2021
Set type: gene signatures collected for Huntington's disease research
Resource: https://www.hdinhd.org/

Genes (603):
AAK1, ABCA2, ABCA3, ABL1, ABL2, ACAD11, ADAM17, ADCY9, ADNP, AFF1, AFF4, AGL, AGO1, AGO2, AHSA2P, AKAP10, AKAP11, ALG5, ALMS1, AMOTL1, ANAPC1, ANKFY1, ANKIB1, ANKRD12, ANKRD44,
ANKRD52, ANO6, ANP32A, ANP32B, ANP32CP, ANP32D, AP2A2, AP4E1, APC, AQR, ARFGEF2, ARHGAP21, ARHGAP31, ARHGAP35, ARHGEF11, ARHGEF12, ARHGEF17, ARNT, ARRB1, ARSB, ASF1A, ASS1, ATG13, ATG2B, ATL3,
ATM, ATP10D, ATP11A, ATP6V0A2, ATP7A, ATP9B, ATRN, ATRNL1, ATXN10, ATXN1L, ATXN7, AVL9, AXIN1, B4GALT6, BAIAP2, BANF1, BAX, BAZ1B, BBS9, BBX, BCAP31, BCAS3, BCORL1, BCR, BDP1,
BIRC6, BLVRB, BNC2, BNIP1, BPTF, BRIX1, BTBD7, BTG1, CAMSAP1, CAVIN3, CBFA2T2, CBX5, CCL15, CCL23, CCNO, CCNY, CD80, CD81, CDAN1, CDC16, CDC26, CDC34, CDC42BPA, CDK12, CDK2AP2,
CDON, CELF1, CEMIP2, CEP104, CEP135, CEP350, CHD8, CHD9, CHMP4C, CLASP1, CLASP2, CLEC16A, CMTM4, CNOT1, COA5, COMT, COX8A, CPD, CPLANE1, CRIP2, CRKL, CROT, CRY2, CTDSP2, CTIF,
CTSL, CTSV, CYB5A, CYB5D1, CYFIP1, DAD1, DCAF1, DDHD2, DDI2, DDIT4, DDX6, DENND4A, DENND4C, DENND5A, DENND5B, DEPDC5, DICER1, DIP2A, DIP2C, DLG5, DNAJC9, DOCK1, DOCK9, DPP8, DROSHA,
DSTYK, DTD2, DUSP11, DYNC1H1, DYSF, EAF1, ECI1, EDEM1, EDEM3, EEF1AKMT4, EFEMP2, EFR3A, EGR3, EIF3D, ELMOD2, ELOB, EML6, EMP3, ENO3, EOLA1, EOLA2, EPG5, EPN2, ERC1, ERC2,
ERLIN2, ESD, ETV3, EVC, EXOC2, EXOC6B, F3, FAHD1, FAM168B, FAM20B, FAM229B, FAM91A1, FANCI, FANCM, FARP1, FARP2, FAXC, FBXL18, FBXO10, FBXO42, FBXW11, FETUB, FHIP2A, FKBP15, FLII,
FLNB, FOSL1, FRYL, FTH1, FTL, FUBP3, FXYD5, FZD6, GABPB2, GAK, GAPVD1, GDF15, GDI1, GGNBP2, GJA1, GLT8D2, GLYR1, GNL3L, GNPAT, GNPTAB, GOLGA3, GOSR1, GPALPP1, GPAM, GSDME,
GSK3B, GSTM1, GSTM2, GSTM5, GSTO1, GSTP1, GTF3C4, HAUS7, HCFC1, HDLBP, HEATR5B, HECTD1, HECTD3, HECTD4, HERC1, HERC2, HIF1AN, HIP1, HIPK1, HIPK2, HIVEP1, HLTF, HM13, HMBOX1, HMG20A,
HNRNPA1, HNRNPA1L2, HNRNPA1L3, HNRNPA3, HOXB8, HTT, HUWE1, IBTK, ICMT, IER3, IFT122, IFT140, IFT56, IGF2R, IGFBP3, IL1RN, ILF3, INPPL1, INSYN1, INTS3, INTS7, IPO8, IPO9, IQGAP1, IRGQ,
IRS1, ITSN1, KANK1, KAT6A, KAT8, KCNN4, KCNQ1OT1, KDM2A, KDM4C, KDM5C, KDM5D, KIAA0232, KIDINS220, KIF13B, KIF15, KIF1B, KIF3B, KIF3C, KLHDC10, KLHL11, KLHL20, KNTC1, KPNA6, LCOR, LGALS1,
LIG3, LIN54, LLPH, LMBRD2, LMLN, LOXL4, LRBA, LRCH3, LRRK2, LTN1, LUC7L3, LUZP1, LY96, LYST, MACF1, MAN1A2, MAN1B1, MANBA, MAP3K3, MAP3K7, MAPK14, MAPKAP1, MARCHF6, MAST2, MBNL3,
MBTPS1, MCM9, MDC1, MECP2, MED13L, MED14, MFAP5, MGST2, MICALL1, MMP19, MOB1A, MON2, MPDZ, MPHOSPH8, MRPL54, MRPS6, MTAP, MTCL2, MTERF4, MTMR1, MTMR3, MTMR6, MTOR, MYO1C, MYO9B,
MYOF, NACA, NBAS, NBEA, NCOA2, NCOA3, NDST1, NDUFAB1, NEK9, NEURL4, NF2, NFRKB, NGF, NHLRC2, NIN, NOTCH2, NPHP1, NQO1, NR2C2, NRADDP, NSD1, NSD2, NSD3, NSRP1, NUDT9,
NUP205, NYNRIN, OGA, OGFOD1, OPA1, OSBPL11, OTUD7B, PAK2, PALM2AKAP2, PARD3B, PATJ, PCDHGC3, PCDHGC4, PCNX1, PCOLCE, PCYT1A, PDE4D, PDGFA, PDLIM7, PDPK1, PDPK2P, PDPR, PEX26, PGRMC1, PHACTR2,
PHC3, PHF8, PHLPP1, PIK3C2A, PIK3CB, PIP4K2B, PITPNB, PKD1, PKN1, PKP4, PLAUR, POFUT1, POLA1, POLR3A, POU2F1, PPARG, PPFIA1, PPIA, PPIB, PPIP5K1, PPIP5K2, PPM1L, PPP1R18, PPP4R1, PPP6R2,
PPP6R3, PRDX6, PRKACB, PRKD1, PRKD3, PRL, PRPF8, PRR14L, PRRC2B, PTAR1, PTK2, PTP4A3, PTPN11, PTPN21, RAB11FIP3, RAB3GAP1, RAB3GAP2, RABGAP1, RAD54L2, RAF1, RALGAPA2, RALGAPB, RAMP3, RAPGEF1, RAPGEF2,
RAPGEF6, RBL1, RBM25, RBM41, RBSN, RCAN3, RGP1, RIC1, RNF123, RNF14, RNF216, RPAP1, RPGRIP1L, RPL10A, RPS16, RPS19, RPS6KA2, RTTN, RUBCN, SBF1, SBF2, SBNO1, SCAPER, SCYL2, SEC14L1,
SECISBP2L, SEL1L, SENP1, SEPTIN11, SFMBT1, SFT2D2, SH3PXD2A, SH3RF1, SIVA1, SLAIN2, SLC12A6, SLC25A12, SLC29A1, SLC36A4, SMAD4, SMAD5, SMARCC1, SNRNP200, SNX19, SNX27, SNX29, SNX29P2, SOS1, SPECC1, SPECC1L,
SPEN, SPG11, SPIDR, SPP1, SPTAN1, SRCAP, SSU72, STAG1, STAT5B, STK36, STK4, STRN, STX17, SUPT6H, SYNE2, SYNJ1, TAF2, TAGLN2, TANC1, TBC1D1, TBC1D14, TBC1D9, TFDP2, TGFBRAP1, TJP1,
TLN1, TLN2, TMBIM4, TMCC2, TMED1, TMEM127, TMEM134, TMEM265, TMEM87B, TMPPE, TNPO1, TNPO2, TNRC6C, TOPBP1, TRAF3, TRAPPC10, TRAPPC11, TRAPPC8, TRPM7, TRRAP, TSPYL4, TTF2, TTLL5, TUBGCP6, TUT4,
UBE3B, UBE3C, UBE4B, UBR1, UBR4, UBR5, UBR7, UGGT1, UGT1A6, UHMK1, UNC119B, UPRT, USF3, USP24, USP31, USP32, USP34, USP6, USP6NL, UTRN, VAMP5, VIM, VIRMA, VPS13B, VPS13C,
VPS13D, VPS25, VWA8, WBP1L, WDFY3, WDR47, WDR7, XPO7, ZBTB39, ZBTB40, ZC3H12C, ZC3H7B, ZCCHC14, ZDHHC5, ZHX1, ZMYM4, ZNF106, ZNF236, ZNF324, ZNF324B, ZNF507, ZNF526, ZNF609, ZNF652, ZNF687,
ZNF706, ZYG11B, ZZEF1

Set: Genes Changed In Cysteamine Treated STHdhQ111 Vs Control GSE129143
Study: GSE129143
